Organism: Homo sapiens
Source: Harmonizome dataset Tahoe Therapeutics Tahoe 100M Perturbation Atlas
Set type: drug perturbation
Association: gene-drug perturbation associations by differential expression of gene following drug perturbation
Measurement: gene expression by RNA-seq

Increased expression (100):
- LMO7 (LIM domain 7)
- LAMA4 (laminin subunit alpha 4)
- PLAUR (plasminogen activator, urokinase receptor)
- ITGA2 (integrin subunit alpha 2)
- LAMC2 (laminin subunit gamma 2)
- EGFR (epidermal growth factor receptor)
- ITPKC (inositol-trisphosphate 3-kinase C)
- PHLDA1 (pleckstrin homology like domain family A member 1)
- NCEH1 (neutral cholesterol ester hydrolase 1)
- ATXN1 (ataxin 1)
- FAT1 (FAT atypical cadherin 1)
- RCOR1 (REST corepressor 1)
- ITPRID2 (ITPR interacting domain containing 2)
- LAMB3 (laminin subunit beta 3)
- SERPINB1 (serpin family B member 1)
- DOCK5 (dedicator of cytokinesis 5)
- BCL2L1 (BCL2 like 1)
- RPS3 (ribosomal protein S3)
- ARL5B (ARF like GTPase 5B)
- GPRC5A (G protein-coupled receptor class C group 5 member A)
- YWHAZ (tyrosine 3-monooxygenase/tryptophan 5-monooxygenase activation protein zeta)
- FHL2 (four and a half LIM domains 2)
- PDLIM5 (PDZ and LIM domain 5)
- CD9 (CD9 molecule)
- ST14 (ST14 transmembrane serine protease matriptase)
- BMP4 (bone morphogenetic protein 4)
- NTSR1 (neurotensin receptor 1)
- FAM3C (FAM3 metabolism regulating signaling molecule C)
- NR4A2 (nuclear receptor subfamily 4 group A member 2)
- OXR1 (oxidation resistance 1)
- ANXA11 (annexin A11)
- AKAP13 (A-kinase anchoring protein 13)
- SH3RF2 (SH3 domain containing ring finger 2)
- VCL (vinculin)
- MBNL1 (muscleblind like splicing regulator 1)
- AREG (amphiregulin)
- MTUS1 (microtubule associated scaffold protein 1)
- ITGB1 (integrin subunit beta 1)
- RPS12 (ribosomal protein S12)
- SPRED2 (sprouty related EVH1 domain containing 2)
- VMP1 (vacuole membrane protein 1)
- EMP1 (epithelial membrane protein 1)
- TNS3 (tensin 3)
- DSC3 (desmocollin 3)
- DUSP4 (dual specificity phosphatase 4)
- RPS19 (ribosomal protein S19)
- TJP1 (tight junction protein 1)
- ERRFI1 (ERBB receptor feedback inhibitor 1)
- RAPGEF2 (Rap guanine nucleotide exchange factor 2)
- TSC22D2 (TSC22 domain family member 2)
- KLK10 (kallikrein related peptidase 10)
- EGR1 (early growth response 1)
- RPS2 (ribosomal protein S2)
- SORL1 (sortilin related receptor 1)
- PPP1R9A (protein phosphatase 1 regulatory subunit 9A)
- FAR1 (fatty acyl-CoA reductase 1)
- STAG2 (STAG2 cohesin complex component)
- KCNK1 (potassium two pore domain channel subfamily K member 1)
- S100A6 (S100 calcium binding protein A6)
- ZFP36 (ZFP36 zinc finger CCCH-type)
- GIGYF2 (GRB10 interacting GYF protein 2)
- TOMM7 (translocase of outer mitochondrial membrane 7)
- KLF6 (KLF transcription factor 6)
- PARD3B (par-3 family cell polarity regulator beta)
- FERMT1 (FERM domain containing kindlin 1)
- OSBPL10 (oxysterol binding protein like 10)
- PDE4B (phosphodiesterase 4B)
- SEPTIN9 (septin 9)
- SRGAP1 (SLIT-ROBO Rho GTPase activating protein 1)
- KDM6B (lysine demethylase 6B)
- KDM1B (lysine demethylase 1B)
- ATL2 (atlastin GTPase 2)
- MINDY2 (MINDY lysine 48 deubiquitinase 2)
- IQCJ-SCHIP1 (IQCJ-SCHIP1 readthrough)
- EPHA2 (EPH receptor A2)
- MT2A (metallothionein 2A)
- DCLK1 (doublecortin like kinase 1)
- RPL28 (ribosomal protein L28)
- MAN1A1 (mannosidase alpha class 1A member 1)
- PPP3CA (protein phosphatase 3 catalytic subunit alpha)
- RACK1 (receptor for activated C kinase 1)
- KIF16B (kinesin family member 16B)
- LIPH (lipase H)
- MPP2 (MAGUK p55 scaffold protein 2)
- PTPRN2 (protein tyrosine phosphatase receptor type N2)
- LRP8 (LDL receptor related protein 8)
- SGMS2 (sphingomyelin synthase 2)
- ARHGAP21 (Rho GTPase activating protein 21)
- IDS (iduronate 2-sulfatase)
- RAB10 (RAB10, member RAS oncogene family)
- UBR1 (ubiquitin protein ligase E3 component n-recognin 1)
- FZR1 (fizzy and cell division cycle 20 related 1)
- ID1 (inhibitor of DNA binding 1)
- DSG2 (desmoglein 2)
- SRRM1 (serine and arginine repetitive matrix 1)
- YBX3 (Y-box binding protein 3)
- LOC102724023 (glutamine amidotransferase class 1 domain containing 3B)
- RPS7 (ribosomal protein S7)
- ARHGEF1 (Rho guanine nucleotide exchange factor 1)
- SASH1 (SAM and SH3 domain containing 1)

Decreased expression (100):
PTMA, HSPA5, IER3, GAPDH, HSP90AA1, ACTG1, HSP90B1, FRAS1, RPS6, CD36, SMYD3, HILPDA, RPS29, ANKRD11, SQSTM1, TTC3, ESYT2, RPS23, IARS1, PARD3, HNRNPU, RPLP1, RPL5, HSPA8, DDIT4,
AGAP1, TPT1, ZFAND3, SETD5, GFPT1, RPS11, CALU, FNDC3B, FHIT, HLA-B, GDF15, DEK, SCD, RREB1, KLF5, SYNE2, RNF43, RPS25, GPC5, FTL, AHNAK, P4HB, UBC, FUS, GOLGA4,
FTH1, RPL32, TRA2A, GBE1, ARF1, HSPD1, RPL4, TFRC, SBF2, MXI1, HSP90AB1, PDIA3, DYNC1H1, SOS1, ANXA2, EEF1A1, MARK3, TAF15, TMEM123, PRKDC, COG5, RPS8, MAP4, MSI2, GPHN,
SMC4, EIF4A2, TMSB10, NAMPT, YWHAE, RPL38, KPNB1, TGFB2, SLC38A1, JMY, FN1, ATP5F1B, ASNS, GSK3B, HDLBP, CTDSPL, NCOR2, TXNIP, TAX1BP1, ZC3H11A, NPM1, MYO1B, RPL37, RPL31, ZNF292

Gene set: Almonertinib (hydrochloride)_SW48
Almonertinib (hydrochloride) perturbation in SW48 cell line (Tahoe Therapeutics)
